GSE98705_1_v_0_mdm2_mouse
Mus musculus (genes given as human orthologs), Harmonizome dataset RummaGEO Gene Perturbation Signatures

etoh p53 null control vehicle vs 4oht p53 null mdm2 deletion deleted (RummaGEO, )

Study: GSE98705
Link: https://rummageo.com/term-search?q=GSE98705
Set type: gene perturbation
Association: gene-gene perturbation associations by differential expression of genes across RNA-seq samples from NCBI GEO
Measurement: gene expression by RNA-seq

Increased expression (430):
SLC25A37 RND1 AREL1 TRIM25 LIPG SNX10 ZCCHC2 EEA1 ENPP4 NOL9 RGS16 COMTD1 MGAT4A ATP6V1B2 SETDB2 COL9A3 ARID5A ENDOD1 MACIR PDGFB PRR5 ICAM1 SLC15A3 ZBTB7C ZNF655
MMP13 OSMR ERAP1 TNIP1 AIM2 RIPK2 DDIT3 APOD RELB TAP1 DGKE SOD2 ITPRIPL2 NFKBIA PSMB8 ETNK1 SLC4A4 MYO18B EFHD2 PSPH PPM1K RNF114 MUC19 GNB4 NAA25
N4BP1 HMGA2 ISG15 USP25 ZFAND2A OTUD4 BAZ1A KLF4 GPNMB ITGA2 TTN SLC7A1 PSMB10 DOK1 CPLX1 GYPC TRIM56 GINS3 SMG7 LGI2 SH2D6 NEURL3 SLC6A9 STON2 SRMS
SKIL PTGIR DCLK1 NFKBIB HELZ2 PLXNA1 ZEB2 IL15 PLEKHO2 S1PR1 CRK PIWIL4 DHX58 PARP11 G3BP2 PNPT1 MXD1 CA13 CRISPLD2 UBD CCDC86 NMNAT2 UPP1 VPS54 CLCN5
MYC PLAC8 IL15RA ENPP2 SAMHD1 TOR1AIP2 ORAI2 IL18BP ZNFX1 RRP12 USP18 TAPBPL CDYL2 CXCL9 DTX3L PNPLA7 SLC6A8 IRF5 RSBN1 NDST1 AIDA IFI35 ERO1A SHISA5 TUT7
LRCH1 TOR1AIP1 PTCHD4 PLCXD2 STAT1 TRIM21 MTDH PREX1 DAXX NAA20 TLR3 SP100 AOPEP SERPINE1 SRPK1 HTR2A NMI MITF STX3 PSMA1 SFXN2 CXCL16 TCIRG1 PARP14 RIGI
ITGB7 HP PNP LYSET JAK2 GDNF PPP1R2 XPO6 CCRL2 CHAC1 DCUN1D4 ASCC3 TOR3A CSRNP1 SLC43A2 ITPR2 IL13RA1 CASP7 ATF6 PLEKHA4 MARCHF5 IFI27L2 TGFBR1 SLC11A2 SLC22A23
RASGEF1A CHRNB2 APOBEC1 FAM20C AEN HCN1 ZC3H7A SLC7A11 SH3BGRL2 ATF3 TRIM66 AHR WDFY1 NFKBIE RSAD2 SAMD9L TRIM26 PTPRJ XDH USP24 KCNA4 PTPN21 ANKFY1 IGSF9B PTGES
CCL2 NPC1 TMEM140 AMPD3 BID MAFK CD274 IL6 AP3M2 PARP9 DDX24 THBS2 IFIH1 GMNN CCND2 MORC3 PARP12 ENC1 MTUS1 SERPIND1 IL12RB1 RAB32 FAS LGALS3BP FAT4
SLC23A2 LRATD2 TAF4B KRT18 LAMA3 UBA7 ART3 MITD1 SLAMF8 CMPK2 IFRD1 EREG PCGF5 ZC3HAV1 PSME2 C15orf62 GGCT SOAT1 CLCN7 MDN1 RAB21 BST2 HERC6 UBE2L6 PGS1
CLSTN2 HAP1 DLL1 STAT2 PPA1 CTH CCN3 TAPBP CRYBG1 COX18 ABL2 ADAMTS9 TRAFD1 DCP2 EIF2AK2 CFLAR CDK6 HYCC1 ATP6AP2 URB2 SLCO2A1 SLC6A4 ETS2 NOD1 GALNT7
NADK SDAD1 DICER1 TRIM6 CYBB DENND6B MLKL TLR2 AFG2A KLF5 TNFAIP3 TRAF1 FLRT2 RTP4 MMP10 CCL5 ZDHHC18 CFB NT5C3A CD74 CHUK IGF2BP1 FNIP1 OGFR AGRN
UTP4 ADAMTS6 BDKRB2 ABCC4 HEATR9 GLA GFOD1 PPP4R2 PLEKHM1 ACOD1 MAPK6 TAP2 IRF7 PKHD1L1 IGFBP3 AFTPH UGGT1 DDX21 EZR SLCO4A1 SLC25A33 PIM1 MOSMO PPTC7 NRP2
IRF1 BTAF1 ARHGEF3 ZUP1 HEATR1 MCC SESTD1 PLSCR2 ARHGAP27 NR1D2 GADD45B PARP10 AFDN RASGRF2 TMEM106A COXFA4L3 INSL6 GREM1 VPS37A ADAMTS7 HSPA4L DENND4A GREB1L FGD3 VCAM1
TNFSF10 SLCO3A1 MX1 MYD88 NEDD4L XAF1 EHD4 RALGAPA2 SLC7A2 NOD2 OAS3 GCH1 CCDC25 ASB13 FXYD1 SMCR8 SLC38A1 VARS1 PSME1 IRF9 HMOX1 TDRD7 LDLRAD3 IFIT2 MCM10
AQP1 SEMA3C TTC39C LIN54 USP39 NPC2 LIFR AZIN2 TASOR2 SPPL2A BCAT1 FLT1 TENT5A B4GALT5 LRRC8D ZCCHC4 IL33 ENTHD1 FNIP2 TMEM229B URB1 CHD7 ADAR RNF213 PLA1A
ATM TREX1 TNN NLRC5 SACS NPHS2 LHFPL2 PLEKHF2 NECTIN4 SLC2A6 CMTR1 RAB11FIP1 SPIB UVRAG TENT4A CYCS PTPN11 ANKRD33B PSMB9 NAMPT PPM1L GEMIN5 SCUBE3 LGALS8 CH25H
IL7 KAT2A APOL6 FLT4 VEGFC

Decreased expression (243):
AGTR2, COL5A1, COL1A2, OSBPL6, SAMD14, SESN3, TSHZ2, ID3, ATP8B1, ZXDC, ANGPTL7, COL12A1, ADAMTS10, IL11RA, B3GNT9, LAMA4, HUNK, ENPP1, HIC1, PPP1R3C, ALDH6A1, ZNF521, PCCB, LMCD1, CAPRIN2,
MED12L, CELF2, AOX1, PSD3, CTHRC1, PKD2, FHOD3, RGMB, AOC3, LIX1L, COL6A1, TXLNB, H1-5, BNC1, ADCY7, ISLR, NETO2, VCAN, PTGFR, MEDAG, TMCC2, TBL1XR1, ADAMTS12, SEC16B, ADAMTS1,
ADAMTS5, MAML3, ATP2B4, LPAR6, CPXM1, TRIB2, PLAU, KDM5B, TACC1, EID1, TPGS2, VSIR, AMPH, RAB3B, CPT1A, DDAH2, SPRY2, EMILIN1, NEDD4, RGS2, CBX6, MAN1A1, STARD9, RNF144A, PMP22,
NCAPD2, RPL22L1, GARNL3, PDLIM2, PDGFRA, CFAP100, PKNOX2, SACK1B, EPHB3, PCMTD2, EVC, SPIDR, GPR85, ANKRD44, PYROXD2, HOOK3, COL11A1, PITPNC1, NTPCR, LRRCC1, SELENOM, FOSL2, COL16A1, SPC25, ACADSB,
ZCCHC24, VPS13B, CSGALNACT1, RIPOR2, EIF4B, SCAPER, POGLUT3, IL16, ESR1, ADAM33, NABP1, ZSCAN21, SELENOP, THBS1, FRMD6, TMEM200A, ARHGAP18, DHCR7, MAGEE1, ADAMTSL3, TCF7L2, IFT80, CEP131, ASCC1, NYNRIN,
CHEK2, SESN1, MYO1D, COL3A1, ALDOC, ARHGEF6, CCN2, PER3, B3GALNT1, OGN, CTDSP2, TMEM106B, PTCHD1, MARCKS, GULP1, TXNIP, RSPO2, CXCL12, PTN, MME, TSPAN17, APPL2, FZD8, RAB3IL1, NRP1,
IDH1, CAV1, SPEG, EDIL3, KANK3, CIRBP, LSS, LRRC17, SNED1, COL6A2, ALOX5AP, SMAD9, FBN2, KLHL26, FGL2, GPSM1, IFT140, ARHGEF9, FZD6, CEMIP, CCNG2, UNC13A, R3HCC1, MGP, THY1,
MORC4, RP2, OMD, PTPDC1, NCAM1, ATXN7L2, PCDH18, CD109, TCAF1, VILL, NRBP2, DHDDS, GRHPR, VDR, ULK2, CXXC5, DPYD, USP2, CRHR1, DCHS1, DMPK, MATN2, EBF1, GJA1, PTEN,
BACE1, HDAC9, ASPN, TRIO, MTURN, PDK1, SEPTIN11, PRTG, SP1, D2HGDH, TLE2, FHIP1A, FAH, NEK8, DDIT4, C1QTNF1, VCL, CERS6, SLC4A3, ZNF25, ZMYM3, SPON2, NADK2, KATNAL2, LRRN3,
PFKM, TP53I13, CDCA3, RECK, ABCA5, DKK2, CDKN1B, HGF, SSPN, TLE6, L3MBTL3, ITGA8, GRIA3, DKK3, MBOAT1, CENPA, CAVIN2, SPRY1
